FST
Homo sapiens, Harmonizome dataset LINCS L1000 CMAP CRISPR Knockout Consensus Signatures

follistatin. Follistatin is a single-chain gonadal protein that specifically inhibits follicle-stimulating hormone release. The single FST gene encodes two isoforms, FST317 and FST344 containing 317 and 344 amino acids respectively, resulting from alternative splicing of the precursor mRNA. In a study in which 37 candidate genes were tested for linkage and association with polycystic ovary syndrome (PCOS) or hyperandrogenemia in 150 families, evidence was found for linkage between PCOS and follistatin. [provided by RefSeq, Jul 2008] (NCBI Entrez Gene Database, 10468)

Link: https://ncbi.nlm.nih.gov/gene/10468
Set type: gene perturbation
Association: gene-gene associations by differential expression of gene A following perturbation of gene B
Measurement: gene expression by L1000 assay

Increased expression (250):
AGR2, TXNDC9, OLFM4, MAP7, KRT20, AKR1C3, FABP1, MLF1, SNAP25, FGFR3, AKR1C2, AKR1C1, TSPAN6, EPCAM, PLA2G2A, GPX2, TGFBR2, HMGB3, PLCB4, S100P, SLC12A2, CCNB2, KRT19, COMP, ALDH1A1,
PCK1, CKS2, MAPKAPK5, MECOM, PTPRD, MYH11, TMEM47, BAD, UPK1B, TOB1, DACH1, AMACR, TFF1, TFF3, CETN2, GMDS, NNMT, ADIRF, SLC44A4, GRIA2, PDK4, TSPAN1, KRAS, ZNF652, SLC26A3,
TCIM, HMGCS1, NOX1, CHKB, ID1, TOX3, MNAT1, VCAM1, CHGB, CEACAM7, VPS35, MUC2, ICA1, LEFTY1, PLPP1, CLCA1, FOXG1, FHL1, ODC1, RARRES1, SOSTDC1, EHF, ESRP1, CDC42, GALNT14,
PLN, SFRP4, EPHB2, SCAMP1, MMP9, KRT18, PLTP, SIK1, TMEM50B, TMEM231, GSN, JAG1, SLC27A2, PCNA, CRIP2, CLCA4, PCSK1, COL14A1, PCP4, NANS, MANSC1, KCNE4, KRT8, SLC26A2, ELF3,
DLGAP5, RAB32, FKBP14, LRRC17, AP1S1, GPSM2, LZTFL1, ZG16, RPS5, MYO5C, SELENOP, LPAR1, GGH, ACKR3, NPRL2, SF3B5, ING3, DEFA6, RSL24D1, GNA11, TCEAL9, SLC3A1, GTPBP8, RANBP1, AQP1,
TUBB2A, SGCE, CYBA, AREG, DES, CRYM, CILP, ITGAE, INSM1, IDH2, DRG1, PDGFRL, GNG10, CCNB1, SPINK4, APOLD1, PHYH, FERMT1, PCLO, ADAMDEC1, CAMLG, TFPI2, ADH1C, CRIP1, KLF5,
PSME1, IQCK, NSDHL, FBLN5, GULP1, GLUL, DMAC2L, IGFBP2, NDUFA9, ABCC4, MFAP4, SPARCL1, PRR5L, IRF6, TMSB15A, CLU, KRT7, ADAMTS1, DIXDC1, PRPF4, TSPAN13, BRD2, IFT20, GPNMB, TMEM267,
FIS1, LRRC49, COMMD8, CEL, RAB40B, UFD1, CXADR, NUBPL, NR1D2, NFASC, LGR4, SPARC, RXYLT1, NEK2, STK39, CLDN3, ELN, CEP57, NPY, ARPP19, PRKD3, EFNB2, MNS1, TRIM32, SNCAIP,
MMP10, OLFM1, CTBP2, UQCRC1, AOPEP, GARS1, BIK, MRPL39, CEACAM6, MLH1, SLC38A6, FUCA1, PRKAA1, RAI14, ITGBL1, TEX10, UQCRC2, TPPP3, CCP110, BICC1, SPAG6, NME5, NPIPB3, EREG, THBS4,
DDHD2, BCAP31, NXT1, CXCL6, DCTPP1, ASPN, FAM171A1, FBN2, AK1, HES1, HSPA14, ING1, MYT1L, ZBTB38, COPS7A, CDH17, MAN1A1, IDI1, CNN1, LGR5, GPA33, SPATA7, MEIS1, TRMT112, CD9

Decreased expression (249):
BST2, IFI44L, S100A7, LSM5, SELL, NELL2, NID1, SERPINB9, LCP1, AZGP1, HERC5, ISG15, IFI6, IFIT1, IFI44, LEF1, KRT14, KRT1, MX1, MACF1, SERPINB2, IFI16, OPN3, TMEM45A, DNAJA3,
SNX10, PDZK1IP1, IL1RN, PGGHG, CHST15, LGALS3BP, OAS1, STK10, CASP10, RGS4, ABLIM1, IFIT3, LY96, TYMP, SIRT3, DDX60, KRT16, TACSTD2, NVL, ALOX5AP, XAF1, DENND5A, ITGAM, PDGFC, CDSN,
PTPRE, LY6D, LORICRIN, FGFR1, G0S2, IFI27, LGALS13, ITGB2, IKZF1, RGCC, CA12, CRABP2, CALML3, PRKAR2B, SCGB2A2, HAL, GABBR1, SERPINB4, CALML5, SERPINA5, OAS2, PLAAT3, DEGS1, CA2, KLK10,
SCUBE2, EGR2, MX2, NAV2, MLPH, CD53, IRF7, PODXL, KRT2, SRPX, CITED1, IQGAP2, LAMP3, PPIF, BAG3, GBP1, FGG, CD36, LCP2, USP18, ADCY7, DSG1, STAT1, CD55, S100A12,
ZEB1, RBM47, USP6NL, SPRR1B, ARHGEF6, TGFB1, RSAD2, SP110, OASL, SPRR2B, DPP4, ERBIN, INHBB, LYPD3, NES, CHST11, DOCK2, CRYBG1, SLC6A14, PDZD2, CD99, IRF9, TAOK3, DSC1, CDA,
RPS4Y1, RBM26, GIMAP4, PITX3, FOXO1, RNASE6, UXT, SAMD9, OXTR, AFF1, CTSH, FABP5, TBC1D4, BLVRB, OAS3, PKP1, FGR, GPR65, MARCKSL1, RASGRP1, PRKCA, DNMBP, GM2A, SEMA4D, FYB1,
RORA, SLAMF7, ALDH3A2, MBOAT7, WLS, CELF2, SLC12A8, BTN3A3, VNN1, SPG11, KRT6A, HOXB2, ALDH9A1, PARP4, PRAME, SCGB1D2, TPP1, DOCK10, IL32, UBE3B, DOCK9, HNRNPH3, POLR3G, MZB1, SLC7A1,
GFOD3P, IFIT2, PHF11, H2BC12, CXCR4, CYTIP, ENOPH1, PXN, CXCL10, PEG3, GPR183, CFI, RIGI, H2AC6, HLA-DRB1, ITGA4, SHTN1, TIMP1, APOBEC3A, IFIH1, SERTAD2, S100A9, GALC, IFITM3, PLIN2,
MBNL2, SAMHD1, ATP2B4, PTPRZ1, IQGAP1, LAMA4, DEFB4A, TNFSF4, PBX3, PIEZO1, FCGR2A, HBD, RELB, KLK11, KIFAP3, TFAP2C, CNPY3, DPYD, GRN, SERPINB3, GPATCH8, S100A10, SPEN, GPSM3, PACSIN2,
IL27RA, ANXA10, PRDX2, FLT1, COLEC12, CARD8, MCTP1, SMCO4, KCTD12, XIC, NCF2, AIM2, DSC2, SPRR1A, KCNAB2, ABCA8, LCK, EIF5A, CX3CR1, VCL, PTPN22, PDE4A, TNFRSF10B, ZNF281
